# Tofacitinib (citrate)_HEC-1-A

Organism: Homo sapiens
Source: Harmonizome dataset Tahoe Therapeutics Tahoe 100M Perturbation Atlas
Set type: drug perturbation
Association: gene-drug perturbation associations by differential expression of gene following drug perturbation
Measurement: gene expression by RNA-seq

Tofacitinib (citrate) perturbation in HEC-1-A cell line (Tahoe Therapeutics)

Increased expression (100):
FTH1, MYH9, B2M, MATR3, EEF2, APP, PABPC1, GOLGA4, HSP90AB1, SET, ZNF292, TMSB4X, ENO1, SRRM2, EIF3A, P4HA1, BHLHE40, TPT1, RPS6, ITGB1, NPM1, YBX1, HNRNPU, FXR1, KIF5B,
RPL26, DSPP, EEF1A1, PPP1R15A, RPS2, HSP90B1, LAMB3, HSPA8, H1-0, RSL1D1, PPP2R2A, LAMC2, CALR, WAC, CANX, TPM3, RNF145, RLF, RPL11, EIF4B, TNIP1, TOP2B, RACK1, KDM3A, MYL6,
PTK2, RPL14, RPL12, ACTR3, IGF2BP2, HELZ, TPR, YWHAE, PNN, RIOK3, LOC112694756, PJA2, TBC1D5, HNRNPA1, EPCAM, BNIP3, SUPT5H, EIF1, PDIA6, RPS3, VMP1, RSRC2, HSPD1, PPP2CA, TNFRSF10B,
JMJD1C, RPL3, RAD23B, SNX9, RAD21, MACC1, SETD2, SMC3, LAMA4, ANP32B, FAT1, DIAPH1, ERO1A, MKI67, GARS1, SMYD3, DCBLD2, TMF1, YTHDC1, SF3B1, NPEPPS, DSG2, SMAD3, SMC1A, ATF4

Decreased expression (100):
TMSB10, GAPDH, FNDC3B, NDRG1, ITGB8, PAX8, ASPH, INTS6, EGFR, MT2A, HMGA1, FLNB, HMGA2, FTL, CCND1, CREB5, LRRFIP1, ALCAM, ABTB2, HSPA5, RHEX, SVIL, POTEF, IGFBP3, PSD3,
UBE2E2, TBC1D8, PKM, BRIP1, LIMCH1, GNB1, DLC1, TTC3, ZSWIM6, ACTN4, NUFIP2, HNRNPA2B1, RBMS3, KRT86, HERC4, CD44, SNX14, KRT7, ADAM32, BICD1, CTBP2, CCDC138, TIMP2, CTNNA1, SCFD1,
SLC38A2, ZFP36L1, UBAP2, EIF4G3, AGAP1, CMIP, CNOT1, SH3RF1, PDIA5, PFN1, FNIP1, EHMT1, SH3KBP1, SPDYA, FRAS1, RPS11, NLK, AEBP2, UBE2H, CRK, ERBIN, ADAMTS9, OGDH, VDAC1, IARS1,
RPL31, RNF213, PCNX4, TP53, RPL32, NABP1, RPL35A, PCSK5, GLS2, PHLDB2, KRT19, MAML2, WDR49, FBXW7, ENO2, EXT1, LARP1B, ARHGAP29, SMCHD1, RPL23, AP1S3, MBD5, ITGA6, PTPRK, DNAJC9
